Organism: Homo sapiens
Source: Enrichr library LINCS L1000 CRISPR KO Consensus Sigs
Set type: genes differentially expressed after knockdown, knockout, mutation or overexpression of the named gene
Resource: https://maayanlab.cloud/sigcom-lincs/#/Download

Up-regulated or higher (246):
GSTP1, LYPD3, SERPINA3, CTSG, S100A7, MLLT11, CCNL1, RGCC, FGB, FABP5, SPRR1A, PRDX1, S100A10, TM4SF1, EGR1, KRT6A, APOD, TNNC1, ENAH, MAGEA6, CUX1, ANO1, EFNA1, DNAJA3, CASP2,
CHI3L1, FN1, IRS2, SERPINB4, PMP22, HSPB8, HOXC6, PNN, LAMA4, MTUS1, HOPX, PRDX2, MAFB, ANKRD10, FABP4, ABLIM3, PPL, PMAIP1, KRT14, MSX1, PERP, ELANE, MYC, ECM1, DLC1,
NFKBIA, OXA1L, C4BPA, TUBA4A, DOCK9, CLIP1, PDZD2, SLC2A10, PRPF3, LPL, CFD, C1S, DSG3, TSC22D2, SCGB2A2, CREB3L2, CHAC1, FSTL1, RBMS1, CALML3, CTTN, CCN2, CEACAM6, LRIG1, S100A8,
BMP2, MGP, LAMA2, TCF4, TPP1, TACC2, CXCL8, PCSK5, CRCT1, KLK13, S100A2, ZNF750, SLCO4A1, MAP7, IGF2BP3, CEACAM5, SCEL, MACF1, KRT16, PRRC2C, FBLN5, MID1IP1, EIF2S3, DLD, PPFIA1,
FGG, ALOX5AP, CRK, TMEM45A, IVL, GNAS, PODXL, SETD5, IFI27, SERPINA1, KMT2A, ZEB1, MUC5B, CHPT1, SPINK1, MMP2, GPATCH8, FGA, KRT6B, TACSTD2, CCN1, CRYAB, LEF1, HEATR1, MAGEA1,
PI3, GOLGA8H, ARHGEF6, IL32, SPRR2B, KIF14, ACSL1, ANXA5, ITGA6, RBP4, SERPINB5, ABLIM1, MAP4K4, DHRS2, FGL1, HMOX1, OAS1, PILRB, RFTN1, CLCA2, CRISP3, MARCO, CALML5, TFAP2C, GSTK1,
AKR1B10, ASXL2, S100A11, SFTPB, SPRR3, ABCG1, SERPINB3, CDK5RAP3, TGM2, AKAP12, DSG1, TCIM, CYP4B1, LTF, TCN1, GOLGA8A, SLC6A14, MGLL, HSPA9, CD163, RASA4, RRAGD, RFX5, EGFL6, ASAP1,
FOXO1, SLPI, TMPRSS11E, NOTCH2NLA, MCL1, NFATC3, HSPA6, ZKSCAN1, SFTPD, CNOT4, CH25H, IL17RA, HACD3, TNFAIP2, AKAP8, CLEC2B, DSC3, ACACB, NTRK2, S100A9, IL6, STC1, CD70, DPP8, TPD52,
RSRC2, HK2, MT1X, AKR1C2, RHCG, NPC1, IFI44L, COL15A1, MAGEA3, MYO1B, HSPA1A, S100A12, GASK1B, NPIPA1, NKTR, PRTN3, RBM26, SPINK5, SAMD9, SPRR1B, AKR1C1, TPD52L1, AQP3, NDUFB4, DKK1,
LYST, PNISR, KRT17, CD55, LIMCH1, LY6D, TENT5A, MET, ALDH3B2, NNMT, TRIM29, YBX3, ADAM10, AK1, PCMTD2, IL1RN, CXCL5, KRT5, S100P, ANXA3, CHD9

Down-regulated or lower (245):
SIRT5, RTN1, REG1A, SERPINI1, REG3A, CRYM, DPEP1, CD9, PIP5K1B, CD86, ISYNA1, PLGRKT, LGALS1, XCL1, SAR1B, ITGB3BP, HMGCR, AGPAT1, NELL2, VEGFA, TUBB2A, RAP2A, JAG2, IGFBP2, UBE2C,
AHSP, CCL5, COPS4, KRT20, DEK, PCK1, LYRM4, DEFA6, PLA2G12A, UGT2B17, AMD1, HMGB2, OAT, PLCL1, SLAMF7, STEAP1, TCEAL4, TCEAL2, NEFH, EIF4E, SORL1, FTH1, SOCS5, CLIC1, IGFBP5,
CD7, PTK2B, ARG2, ABCC4, ANPEP, SERPINF1, GCAT, CXCL13, ARMCX2, PPOX, SLC4A4, ZNF331, BEX4, OLFM4, EFNB2, AP2S1, AGRN, CD2, PCSK1N, PNMA8A, PITPNC1, CD8A, NUCKS1, TOX, TIPRL,
CDH3, RAB33A, TSPYL5, THBS1, TDP2, GUK1, RNPS1, CRYL1, CAPG, ZNF239, WT1, DCXR, PCP4, NT5E, SNAP25, RRAGA, PHLDA2, GUCY1B1, NELL1, PHACTR1, SYNDIG1, CCK, MYNN, SALL2, SETMAR,
CDC20, PTGDS, SNCA, SLC14A1, SGMS1, ZNF329, RLN2, CLCA1, MDK, P4HA1, CYP1B1, ALDH7A1, MLF1, SELENOW, NPR3, CXCL9, CASP1, HBZ, SLC25A16, KLF1, AKR7A3, PPBP, CCNB2, CHN2, CKB,
CTBP2, TMEM158, RPIA, TEX30, GYPA, SSBP2, LGR5, ZNF32, SEMA4C, ZNF226, TMEM35A, ADAMDEC1, CLDN3, CDKN2C, GRB7, RNF5, ZBTB18, GCA, ZSCAN18, ZFAND1, ENC1, PAGE4, EPCAM, AOC1, DLK1,
NRIP3, IDH2, DDOST, LSM2, ST18, CLEC10A, PLEKHF2, CUX2, TMEM38B, FABP1, ERCC1, REG1B, HMGN4, EAF2, GPR183, HTRA1, PPP3CB, VRK3, SIVA1, CHST2, GZMK, MYO1D, SLC5A6, FST, TXNDC9,
AKR7A2, ELOVL6, CR2, CCNB1, TCEAL1, PLAC8, MYBL1, MOB3B, PTK2, LYPLA1, ALAS2, FECH, PRUNE2, KRT19, SLC26A3, SPINT2, PRKAR2B, LGALS2, TMEM14B, DMXL1, CCR7, BCAM, DEFA5, RGS10, IGFBP1,
GSTO1, SAMSN1, CDH1, CDCA4, PECR, SELENBP1, RANBP1, THAP12, ACAT2, SLC3A1, PF4, ARMCX1, MED7, COMMD8, ZG16, TSPAN4, SEC23A, PLD3, IFT74, TIMM22, MS4A12, BCL2A1, CD300A, AHR, PAK1IP1,
TMOD1, PLAAT4, CYBRD1, SPART, APOBEC3G, PRPF4, PTPRD, PBLD, DEPP1, ITM2C, MAL, PCCA, CCDC85B, GMPR, NXT1, VCAM1, PGAP3, AMIGO2, MMP9, TCF21

Set: PRKAG2
